Gene set: LJP009 PC3 24H-RAF 265-0.37
Species: Homo sapiens
Database: Enrichr library LINCS L1000 Chem Pert
Set type: genes differentially expressed after treatment with a drug or compound
Resource: https://clue.io/

Up-regulated or higher (51):
DCN, NPY1R, LPL, SLC7A1, SARS1, PAN2, EIF4EBP1, BEX3, MFAP5, ROBO1, MUC5B, IRS2, CCL2, YARS1, QPCT, CDC42EP3, CAST, STEAP1, CLIC4, PSAT1, PHGDH, MTHFD2, SHMT2, CKAP4, FAS,
GARS1, MARCKS, XYLT1, XPOT, MUC16, MARS1, MAPKAPK5, NUPR1, FABP4, CD52, PCOLCE, CHAC1, ADH1B, TCIM, DDIT4, ASNS, CXCL12, HMOX1, RGS16, CEACAM6, LGR5, ATF4, XIST, PSPH, EPRS1,
S100P

Down-regulated or lower (20):
FAM3C, OLFM1, PSRC1, EIF4G1, KIT, EBP, ENC1, CBR3, NR1H2, COL4A6, BPHL, SLC27A2, SPTBN1, TNFSF10, VDAC1, FASTKD5, EREG, SRI, DDX3Y, RPS4Y1
